Set: AE-88-WQ63_0.1uM
Species: Homo sapiens
Database: Harmonizome dataset NIBR DRUG-seq U2OS MoA Box Gene Expression Profiles
Description: Dose=0.1uM, Pictilisib, panPI3K inhibitor targeting PIK3CA, PIK3CB (Novartis, 17755052)
Link: https://pubchem.ncbi.nlm.nih.gov/compound/17755052
Set type: drug perturbation
Association: gene-drug perturbation associations by differential expression of gene following drug perturbation
Measurement: gene expression by RNA-seq

Increased expression (26):
- EIF3L (eukaryotic translation initiation factor 3 subunit L)
- NPC2 (NPC intracellular cholesterol transporter 2)
- CLPTM1L (CLPTM1 like)
- RPS15A (ribosomal protein S15a)
- RPS4X (ribosomal protein S4 X-linked)
- RPS3A (ribosomal protein S3A)
- RPS6 (ribosomal protein S6)
- RPL23 (ribosomal protein L23)
- RPS8 (ribosomal protein S8)
- NNMT (nicotinamide N-methyltransferase)
- RPL7 (ribosomal protein L7)
- SH2D4B (SH2 domain containing 4B)
- EGR2 (early growth response 2)
- GNAS (GNAS complex locus)
- RPL9 (ribosomal protein L9)
- RPL11 (ribosomal protein L11)
- RPS24 (ribosomal protein S24)
- RPL5 (ribosomal protein L5)
- TPT1 (tumor protein, translationally-controlled 1)
- RPS23 (ribosomal protein S23)
- ZFP37 (ZFP37 zinc finger protein)
- BEX2 (brain expressed X-linked 2)
- TPM1 (tropomyosin 1)
- RTRAF (RNA transcription, translation and transport factor)
- RPL3 (ribosomal protein L3)
- IGFBP7 (insulin like growth factor binding protein 7)

Decreased expression (42):
NDUFAF8, EIF4EBP1, AP2S1, DDIT4, LOC112694756, SRMS, CALR, CCND3, SEC61A1, TUFM, EIF6, POLR2E, GUK1, GPC1, COX8A, MRPL30, HMGA1, MRPS34, EIF5AL1, LMNA, GADD45GIP1, NTMT1, EFHD2, A1BG, TPI1,
ASL, ZNF593, MYDGF, IMP4, TOMM40, POP7, EEF1A2, LSM10, TIMM13, NHP2, DTYMK, CD320, CCNI, DOK7, CCDC85B, THY1, RRP12
